Organism: Homo sapiens
Source: Harmonizome dataset LINCS L1000 CMAP Signatures of Differentially Expressed Genes for Small Molecules
Set type: small molecule perturbation
Association: gene-small molecule associations by differential expression of gene following small molecule perturbation
Measurement: gene expression by L1000 assay

Increased expression (95):
- 1060P11.3
- ABCA1 (ATP binding cassette subfamily A member 1)
- AKR1B10 (aldo-keto reductase family 1 member B10)
- AKR1C1 (aldo-keto reductase family 1 member C1)
- AKR1C2 (aldo-keto reductase family 1 member C2)
- ALDH3A1 (aldehyde dehydrogenase 3 family member A1)
- BST2 (bone marrow stromal cell antigen 2)
- CCND2 (cyclin D2)
- CD74 (CD74 molecule)
- CDH1 (cadherin 1)
- CDKN1A (cyclin dependent kinase inhibitor 1A)
- CEMIP (cell migration inducing hyaluronidase 1)
- CHST11 (carbohydrate sulfotransferase 11)
- COL4A6 (collagen type IV alpha 6 chain)
- CTSL (cathepsin L)
- CXCL10 (C-X-C motif chemokine ligand 10)
- CXCL11 (C-X-C motif chemokine ligand 11)
- DDX60 (DExD/H-box helicase 60)
- DHRS2 (dehydrogenase/reductase 2)
- DNAJB9 (DnaJ heat shock protein family (Hsp40) member B9)
- EIF2AK2 (eukaryotic translation initiation factor 2 alpha kinase 2)
- EPAS1 (endothelial PAS domain protein 1)
- EREG (epiregulin)
- FAS (Fas cell surface death receptor)
- FKBP11 (FKBP prolyl isomerase 11)
- GBP1 (guanylate binding protein 1)
- GDF15 (growth differentiation factor 15)
- GLRX (glutaredoxin)
- GPX2 (glutathione peroxidase 2)
- H1-2 (H1.2 linker histone, cluster member)
- HCP5 (HLA complex P5)
- HERC5 (HECT and RLD domain containing E3 ubiquitin protein ligase 5)
- HERC6 (HECT and RLD domain containing E3 ubiquitin protein ligase family member 6)
- HERPUD1 (homocysteine inducible ER protein with ubiquitin like domain 1)
- HLA-A (major histocompatibility complex, class I, A)
- HLA-B (major histocompatibility complex, class I, B)
- HLA-C (major histocompatibility complex, class I, C)
- HLA-E (major histocompatibility complex, class I, E)
- HLA-F (major histocompatibility complex, class I, F)
- HLA-G (major histocompatibility complex, class I, G)
- IFI16 (interferon gamma inducible protein 16)
- IFI27 (interferon alpha inducible protein 27)
- IFI35 (interferon induced protein 35)
- IFI44 (interferon induced protein 44)
- IFI44L (interferon induced protein 44 like)
- IFI6 (interferon alpha inducible protein 6)
- IFIH1 (interferon induced with helicase C domain 1)
- IFIT1 (interferon induced protein with tetratricopeptide repeats 1)
- IFIT2 (interferon induced protein with tetratricopeptide repeats 2)
- IFIT3 (interferon induced protein with tetratricopeptide repeats 3)
- IFIT5 (interferon induced protein with tetratricopeptide repeats 5)
- IFITM1 (interferon induced transmembrane protein 1)
- IGL (immunoglobulin lambda locus)
- IRF7 (interferon regulatory factor 7)
- IRF9 (interferon regulatory factor 9)
- ISG15 (ISG15 ubiquitin like modifier)
- ISG20 (interferon stimulated exonuclease gene 20)
- LAMP3 (lysosome associated membrane protein 3)
- LGALS3 (galectin 3)
- LGALS3BP (galectin 3 binding protein)
- MX1 (MX dynamin like GTPase 1)
- MX2 (MX dynamin like GTPase 2)
- NAMPT (nicotinamide phosphoribosyltransferase)
- NEFL (neurofilament light chain)
- NMI (N-myc and STAT interactor)
- NT5E (5'-nucleotidase ecto)
- NUCB2 (nucleobindin 2)
- OAS1 (2'-5'-oligoadenylate synthetase 1)
- OAS2 (2'-5'-oligoadenylate synthetase 2)
- OAS3 (2'-5'-oligoadenylate synthetase 3)
- OASL (2'-5'-oligoadenylate synthetase like)
- ODC1 (ornithine decarboxylase 1)
- PARP12 (poly(ADP-ribose) polymerase family member 12)
- PHF11 (PHD finger protein 11)
- PLSCR1 (phospholipid scramblase 1)
- PSMB8 (proteasome 20S subunit beta 8)
- PSMB9 (proteasome 20S subunit beta 9)
- RIGI (RNA sensor RIG-I)
- RNASET2 (ribonuclease T2)
- RSAD2 (radical S-adenosyl methionine domain containing 2)
- RTP4 (receptor transporter protein 4)
- SAMD9 (sterile alpha motif domain containing 9)
- SCML1 (Scm polycomb group protein like 1)
- SMAD3 (SMAD family member 3)
- SOCS2 (suppressor of cytokine signaling 2)
- SP100 (SP100 nuclear body protein)
- SP110 (SP110 nuclear body protein)
- STAT1 (signal transducer and activator of transcription 1)
- STC2 (stanniocalcin 2)
- TAP1 (transporter 1, ATP binding cassette subfamily B member)
- TRIM22 (tripartite motif containing 22)
- UBE2L6 (ubiquitin conjugating enzyme E2 L6)
- USP18 (ubiquitin specific peptidase 18)
- WARS1 (tryptophanyl-tRNA synthetase 1)
- XAF1 (XIAP associated factor 1)

Decreased expression (30):
- AAMDC (adipogenesis associated Mth938 domain containing)
- ASCL1 (achaete-scute family bHLH transcription factor 1)
- BBOX1 (gamma-butyrobetaine hydroxylase 1)
- BGN (biglycan)
- CASP7 (caspase 7)
- CDK2AP1 (cyclin dependent kinase 2 associated protein 1)
- CRIP1 (cysteine rich protein 1)
- CRIP2 (cysteine rich protein 2)
- EFNB2 (ephrin B2)
- GATA2 (GATA binding protein 2)
- GUCY1A1 (guanylate cyclase 1 soluble subunit alpha 1)
- HMGN3 (high mobility group nucleosomal binding domain 3)
- HP (haptoglobin)
- ID4 (inhibitor of DNA binding 4)
- LOXL1 (lysyl oxidase like 1)
- LTF (lactotransferrin)
- MED21 (mediator complex subunit 21)
- MTA1 (metastasis associated 1)
- NREP (neuronal regeneration related protein)
- OXTR (oxytocin receptor)
- PIP (prolactin induced protein)
- PROM1 (prominin 1)
- S100A7 (S100 calcium binding protein A7)
- S100A9 (S100 calcium binding protein A9)
- SCYL3 (SCY1 like pseudokinase 3)
- TAGLN2 (transgelin 2)
- TCIM (transcriptional and immune response regulator)
- TCN1 (transcobalamin 1)
- TFAP2B (transcription factor AP-2 beta)
- TMSB15A (thymosin beta 15A)

Set: BRD-A09719808_NCGC00188536-01_HT29_24.0_h_10.0_um
